# BC-40-TU13_0.1uM

Organism: Homo sapiens
Source: Harmonizome dataset NIBR DRUG-seq U2OS MoA Box Gene Expression Profiles
Set type: drug perturbation
Association: gene-drug perturbation associations by differential expression of gene following drug perturbation
Measurement: gene expression by RNA-seq

Dose=0.1uM, N-(4-(4-Methyl-1-piperazinyl)phenyl)-9-acridinamine, alpha2C-Adrenoceptor Antagonists;ADRA2C antagonist targeting ADRA2C (Novartis, 540335)

Increased expression (16):
S100A2, RPS27, GRIK5, COX8A, KRT81, C19orf33, MLF2, RPS7, RPS13, EIF5AL1, ROMO1, S100A6, RPL31, ELOB, SPANXB1, RPL37A

Decreased expression (15):
- RPL11 (ribosomal protein L11)
- NFKBIA (NFKB inhibitor alpha)
- MYL6 (myosin light chain 6)
- RXYLT1 (ribitol xylosyltransferase 1)
- CDS2 (CDP-diacylglycerol synthase 2)
- PRRC2B (proline rich coiled-coil 2B)
- MAGED1 (MAGE family member D1)
- NOTCH2NLC (notch 2 N-terminal like C)
- TOR1B (torsin family 1 member B)
- MEPCE (methylphosphate capping enzyme)
- DHRS2 (dehydrogenase/reductase 2)
- ZNF740 (zinc finger protein 740)
- WLS (Wnt ligand secretion mediator)
- CLPTM1L (CLPTM1 like)
- NME1-NME2 (NME1-NME2 readthrough)

Link: https://pubchem.ncbi.nlm.nih.gov/compound/540335
